# Clotrimazole_NCI-H2347

Organism: Homo sapiens
Source: Harmonizome dataset Tahoe Therapeutics Tahoe 100M Perturbation Atlas
Set type: drug perturbation
Association: gene-drug perturbation associations by differential expression of gene following drug perturbation
Measurement: gene expression by RNA-seq

Clotrimazole perturbation in NCI-H2347 cell line (Tahoe Therapeutics)

Increased expression (100):
NDRG1, FTL, HSP90AB1, ELL2, TRIO, G0S2, TSC22D2, DSPP, CTNNB1, MT2A, LAMB3, DTNA, UBA6, EZR, GRB10, FHIP1A, MAP4K4, ERBIN, ZFAND3, ERO1A, RBM25, LAMC2, SEMA3B, RASA2, SDC4,
B4GALT5, MSN, RNF145, UPP1, WSB1, MYO6, CTNNA1, SLMAP, APLP2, CALM2, RPS12, RPL14, RPS3, MYO5B, NFKB1, FNBP1L, RICTOR, MAP4K5, TOP1, AKAP13, KMT2E, SLC2A3, ADAM9, MEF2A, NPM1,
ABTB2, NRIP1, FHIT, MYO10, FLNB, TJP2, DYRK1A, MAP1B, KTN1, DST, PPFIBP1, HSP90B1, ITGB1, GPCPD1, ZNF292, PTK2B, TAX1BP1, GPX4, MYH9, HNRNPDL, UBE2E1, HSPA9, HIVEP2, IGF2BP2, PCBP2,
BTBD9, TRA2A, B2M, IGFBP3, PLEC, HMGA1, COXFA4L3, FAM13A, RYBP, FOSL1, ANXA5, OPTN, ABL2, QKI, FMNL2, KHDRBS3, TOP2B, CD46, JUP, SERPINB1, RBM39, DUSP10, NFKBIZ, PPARG, YBX3

Decreased expression (100):
- FN1 (fibronectin 1)
- LPP (LIM domain containing preferred translocation partner in lipoma)
- PTMA (prothymosin alpha)
- LIMCH1 (LIM and calponin homology domains 1)
- TMSB10 (thymosin beta 10)
- POTEF (POTE ankyrin domain family member F)
- SAMD4A (sterile alpha motif domain containing 4A)
- S100A6 (S100 calcium binding protein A6)
- RPL35A (ribosomal protein L35a)
- ACTG1 (actin gamma 1)
- HSPA5 (heat shock protein family A (Hsp70) member 5)
- EFNA5 (ephrin A5)
- GAPDH (glyceraldehyde-3-phosphate dehydrogenase)
- GNAS (GNAS complex locus)
- PABPC1 (poly(A) binding protein cytoplasmic 1)
- LDHA (lactate dehydrogenase A)
- VCL (vinculin)
- TPM4 (tropomyosin 4)
- SEC31A (SEC31 homolog A, COPII component)
- FBXO32 (F-box protein 32)
- CCND1 (cyclin D1)
- F3 (coagulation factor III, tissue factor)
- ARF1 (ARF GTPase 1)
- ARHGAP20 (Rho GTPase activating protein 20)
- MRPS6 (mitochondrial ribosomal protein S6)
- UBC (ubiquitin C)
- GNB1 (G protein subunit beta 1)
- GOLGA4 (golgin A4)
- ARHGAP5 (Rho GTPase activating protein 5)
- ALCAM (activated leukocyte cell adhesion molecule)
- EIF1 (eukaryotic translation initiation factor 1)
- SLC5A3 (solute carrier family 5 member 3)
- EPCAM (epithelial cell adhesion molecule)
- RPLP0 (ribosomal protein lateral stalk subunit P0)
- KRT7 (keratin 7)
- TPI1 (triosephosphate isomerase 1)
- SCD (stearoyl-CoA desaturase)
- RPS24 (ribosomal protein S24)
- ABCA1 (ATP binding cassette subfamily A member 1)
- CTSB (cathepsin B)
- FNIP1 (folliculin interacting protein 1)
- FBXO34 (F-box protein 34)
- CALU (calumenin)
- PALLD (palladin, cytoskeletal associated protein)
- SOX4 (SRY-box transcription factor 4)
- TMEM263 (transmembrane protein 263)
- TTC3 (tetratricopeptide repeat domain 3)
- TKT (transketolase)
- TM4SF1 (transmembrane 4 L six family member 1)
- UBAP1 (ubiquitin associated protein 1)
- HDLBP (high density lipoprotein binding protein)
- ASH1L (ASH1 like histone lysine methyltransferase)
- HLA-E (major histocompatibility complex, class I, E)
- LMAN1 (lectin, mannose binding 1)
- KRT18 (keratin 18)
- P4HB (prolyl 4-hydroxylase subunit beta)
- RPS25 (ribosomal protein S25)
- P4HA1 (prolyl 4-hydroxylase subunit alpha 1)
- SLC20A2 (solute carrier family 20 member 2)
- MYO1E (myosin IE)
- RPLP1 (ribosomal protein lateral stalk subunit P1)
- PIK3C2A (phosphatidylinositol-4-phosphate 3-kinase catalytic subunit type 2 alpha)
- LY6E (lymphocyte antigen 6 family member E)
- CSDE1 (cold shock domain containing E1)
- CANX (calnexin)
- RAB5A (RAB5A, member RAS oncogene family)
- FUT8 (fucosyltransferase 8)
- NF1 (neurofibromin 1)
- MCU (mitochondrial calcium uniporter)
- AP3B1 (adaptor related protein complex 3 subunit beta 1)
- MDM2 (MDM2 proto-oncogene)
- DPYSL2 (dihydropyrimidinase like 2)
- HSPB1 (heat shock protein family B (small) member 1)
- RNF213 (ring finger protein 213)
- MDK (midkine)
- CTSD (cathepsin D)
- ASPH (aspartate beta-hydroxylase)
- PPP2R5E (protein phosphatase 2 regulatory subunit B'epsilon)
- MX2 (MX dynamin like GTPase 2)
- ZNF217 (zinc finger protein 217)
- COPB1 (coat protein complex I subunit beta 1)
- CAPN2 (calpain 2)
- COPB2 (coat protein complex I subunit beta 2)
- ARF4 (ARF GTPase 4)
- YY1 (YY1 transcription factor)
- CD109 (CD109 molecule)
- KDM2A (lysine demethylase 2A)
- ARHGEF3 (Rho guanine nucleotide exchange factor 3)
- AGAP1 (ArfGAP with GTPase domain, ankyrin repeat and PH domain 1)
- WARS1 (tryptophanyl-tRNA synthetase 1)
- CEP350 (centrosomal protein 350)
- ZBTB20 (zinc finger and BTB domain containing 20)
- RPL11 (ribosomal protein L11)
- RHOBTB3 (Rho related BTB domain containing 3)
- OCLN (occludin)
- CLTC (clathrin heavy chain)
- CASK (calcium/calmodulin dependent serine protein kinase)
- LGALS3 (galectin 3)
- ANXA2 (annexin A2)
- MAP3K13 (mitogen-activated protein kinase kinase kinase 13)
